# CPC006 VCAP 6H-pimozide-10.0

Organism: Homo sapiens
Source: Enrichr library LINCS L1000 Chem Pert
Set type: genes differentially expressed after treatment with a drug or compound
Resource: https://clue.io/

Up-regulated or higher (40):
ABI2, ABL1, ADH5, ATRAID, BATF, CBFA2T2, CCKAR, CDK10, CDK16, CFAP45, CFAP68, CHRDL1, CIZ1, CLPX, CLTA, CUL4B, DLGAP4, DSG2, ECEL1, EDA, EDA2R, EP400, EPS15, HINT1, HTR5A,
LHFPL6, NAXD, NEU2, NOTCH1, PLSCR4, PLXNB1, POLR1HASP, PWP1, RFX1, RIMS2, SLC29A1, SLC30A10, ZNF839, ZP2, ZPBP

Down-regulated or lower (26):
- ABHD5 (abhydrolase domain containing 5, lysophosphatidic acid acyltransferase)
- ALDH3A1 (aldehyde dehydrogenase 3 family member A1)
- ANK2 (ankyrin 2)
- APOE (apolipoprotein E)
- ARHGAP25 (Rho GTPase activating protein 25)
- ATP6V0A1 (ATPase H+ transporting V0 subunit a1)
- ATXN7L1 (ataxin 7 like 1)
- CALU (calumenin)
- CCL22 (C-C motif chemokine ligand 22)
- CEP97 (centrosomal protein 97)
- CHD8 (chromodomain helicase DNA binding protein 8)
- CLN3 (CLN3 lysosomal/endosomal transmembrane protein, battenin)
- CLOCK (clock circadian regulator)
- COL4A6 (collagen type IV alpha 6 chain)
- COL5A1 (collagen type V alpha 1 chain)
- COQ8A (coenzyme Q8A)
- DAXX (death domain associated protein)
- GATA1 (GATA binding protein 1)
- GFPT1 (glutamine--fructose-6-phosphate transaminase 1)
- GM2A (ganglioside GM2 activator)
- HNRNPA3 (heterogeneous nuclear ribonucleoprotein A3)
- IDE (insulin degrading enzyme)
- JUN (Jun proto-oncogene, AP-1 transcription factor subunit)
- NTRK2 (neurotrophic receptor tyrosine kinase 2)
- RETREG2 (reticulophagy regulator family member 2)
- RPN1 (ribophorin I)
